Organism: Homo sapiens
Source: Enrichr library RummaGEO DrugPerturbations 2025
Set type: genes differentially expressed after treatment with a drug or compound
Resource: https://rummageo.com/

Up-regulated or higher (1235):
AANAT, ABCA1, ABCA2, ABCA6, ABCB1, ABHD11, ABHD18, ABHD3, ABLIM1, ACACA, ACKR3, ACTR10, ACTR6, ACVR1B, ACY1, ADAM17, ADAMTS13, ADAP2, ADARB2, ADGRV1, ADIPOQ, ADPGK, ADSL, AFF3, AGMAT,
AGPAT5, AIM2, AIMP2, AK1, AK2, AK8, AKT3, ALG11, ALG2, ALG5, ALG6, ALG8, ALOX5AP, ALPK2, AMDHD2, AMMECR1, AMZ1, ANAPC4, ANAPC5, ANAPC7, ANKLE1, ANKRD10, ANKRD37, ANKRD6, ANKS6,
ANLN, ANO7, ANOS1, ANXA2, AP4B1, APBB2, ARAP2, ARGLU1, ARHGAP20, ARHGEF4, ARHGEF7, ARL14, ARL4A, ARL4C, ARRDC4, ASAH1, ASCL1, ATAD3B, ATAD5, ATG10, ATM, ATP10D, ATP5MC1, ATP5MF, ATP6V1C2,
ATP8A1, ATPSCKMT, AUTS2, AVL9, B3GALT9, B3GLCT, B3GNT5, BAG2, BANK1, BASP1, BCAN, BCAS1, BCL2L10, BCL2L11, BCL7A, BET1, BHLHA15, BHLHE41, BICDL1, BIN3, BLK, BLM, BMP2K, BORCS8, BRCA1,
BRCA2, BRIP1, BSPRY, BUB3, BUD23, BZW2, C12orf76, C15orf62, C17orf58, C1GALT1, C1orf21, C1QL3, C21orf58, C2orf42, C5, CA8, CAAP1, CABP1, CADM1, CARHSP1, CARS2, CASP8, CASP8AP2, CAV1, CCDC110,
CCDC138, CCDC141, CCDC150, CCDC18, CCDC74A, CCL17, CCL2, CCNE2, CCNL2, CCR6, CCR8, CCSER1, CCZ1B, CD109, CD19, CD28, CD300A, CD47, CD79B, CD83, CD99, CDC123, CDC16, CDC25A, CDC45,
CDC6, CDC7, CDCA7, CDK13, CDK14, CDK5R1, CDK5RAP2, CDKN2C, CELSR1, CENPI, CENPK, CENPM, CENPP, CENPU, CENPX, CEP15, CEP290, CEP295, CFAP44, CGREF1, CHCHD7, CHI3L2, CHKA, CHLSN, CHRFAM7A,
CHRNA5, CHRNA6, CHST2, CHURC1, CISD2, CLCN4, CLCN6, CLDN23, CLEC1B, CLIC6, CLMB, CLN6, CLSPN, CLXN, CMBL, CNGA1, CNTRL, COA1, COL18A1, COL19A1, COL4A4, COMMD4, COQ2, COX20, COX4I2,
COX6C, COXFA4, CPM, CPT1B, CR1, CR2, CREB5, CREM, CRTAM, CSTF3, CTPS1, CTSV, CWF19L1, CXCR4, CYB5R4, CYCS, CYP1B1, CYP2R1, CYP3A43, CYP51A1, CYRIB, CYSLTR1, DBNL, DCAF13, DCAF17,
DCAF4, DCC, DCK, DCLRE1C, DDX11, DDX39A, DDX3Y, DDX55, DDX60, DDX60L, DENND2C, DENND5A, DEPDC1B, DERL3, DGKD, DHCR24, DHFR, DHODH, DHX32, DIPK2A, DMKN, DMTF1, DMXL1, DNA2, DNAJB14,
DNASE1L3, DOCK5, DPH7, DPM1, DPP4, DPY19L1, DPYSL4, DSCC1, DSG2, DTX1, DTYMK, DUS4L, DUSP28, DUT, DYNC2I1, E2F2, E2F8, EDEM2, EDRF1, EEF1AKMT1, EEF1E1, EEPD1, EFNA5, EHHADH, EHMT1,
EIF1AY, EIF2B3, ELAC1, ELFN1, ELL3, ELOVL7, EMC1, EME2, ENOSF1, ENTPD4, ENTR1, EOGT, EPB41L4B, EPHA10, EPSTI1, ERAP1, ERCC6L, ERCC8, ERN1, ESCO2, EVA1A, EVI2A, EVL, EXOSC2, EXOSC3,
EXOSC8, EYA1, EZH2, F8A2, F8A3, FABP5, FAF1, FAIM, FAM120AOS, FAM120C, FAM133B, FAM171A1, FAM184A, FAM216A, FAM24B, FAM76B, FAM89A, FANCA, FANCB, FANCC, FANCD2, FANCI, FANCM, FAR1, FARP1,
FARSB, FASTKD1, FASTKD2, FASTKD3, FBP1, FBXO43, FCGR2A, FCGR2C, FCRL3, FDFT1, FDPS, FERRY3, FEZ2, FGD2, FIBCD1, FIGNL1, FILIP1, FIRRM, FJX1, FKBP3, FKTN, FLT1, FLT3, FLT4, FLVCR1,
FMNL2, FN3K, FNTA, FOXR1, FOXRED1, FRAS1, FRMD4B, FUS, FUT8, FYN, FZR1, GALE, GALNT1, GALNT14, GAPVD1, GAS2, GAS7, GATD1, GCNT2, GCSH, GDA, GEMIN7, GEN1, GGACT, GGH,
GIMAP2, GIMAP6, GINS1, GINS2, GINS3, GIT2, GJA3, GLCCI1, GLRA3, GLRX3, GLYATL1, GMFB, GNAO1, GNB4, GNG11, GNL3, GNLY, GNPNAT1, GOLGA8A, GOLGA8B, GOLM1, GOLT1B, GON7, GPALPP1, GPC5,
GPCPD1, GPER1, GPM6A, GPNMB, GPR160, GPR180, GPR45, GRAMD1C, GRAP2, GRK1, GSDME, GSTCD, GSTT1, GSTT2B, GTF2H1, GTF2H3, GTF2IRD2B, GTPBP10, GTSF1L, GVQW3, GZMK, GZMM, H1-0, H1-5, H2AC11,
H2AC12, H2AC14, H2AC20, H2AZ1, H2AZ2, H2BC26, H3C13, H3C7, H4C15, HAVCR2, HCN3, HDAC1, HDAC9, HDHD5, HECW1, HECW2, HELLS, HELQ, HENMT1, HES4, HLA-DRB5, HM13, HMGCS1, HMGN2, HMGN3,
HMMR, HMX3, HPDL, HPGD, HSD17B7, HSH2D, HSPA4L, HSPB9, HSPE1, HTR3A, HTR6, HTRA1, HYCC1, HYLS1, IARS1, ICA1, ICA1L, ICE2, ID3, IDI1, IFI30, IFI44, IFI44L, IFIT1, IFIT3,
IFT25, IFT70B, IGF1R, IGF2BP2, IGF2BP3, IKBKE, IKZF1, IL10, IL13RA1, IL16, IL18R1, IL19, IL5RA, ILKAP, IMPA2, INA, INIP, INPP5F, INSIG2, INTS10, INTS2, IQCJ-SCHIP1, IRAK3, IRF8, ISG15,
ISG20, ITGA4, ITGAM, ITGB3, JAG1, JAM3, JHY, KANSL1, KCNA1, KCNA3, KCNQ3, KCTD12, KCTD20, KDELR2, KDM5D, KDM7A, KHDC1, KHDC1L, KIAA0319L, KIAA1549L, KIF15, KIF24, KLF2, KLF3, KLHL13,
KLHL14, KLHL23, KLRC1, KLRF1, KNTC1, L3MBTL4, LACTB2, LAMTOR4, LAPTM4B, LARS1, LBHD1, LCK, LDLR, LDLRAD3, LEF1, LGALS3, LGMN, LHFPL6, LHX2, LILRB1, LMBRD2, LMO2, LNPEP, LNPK, LOC102724023,
LOXL3, LPP, LRP11, LRP12, LRP8, LRRC63, LRSAM1, LSM5, LTB, LTB4R, LUC7L3, LY86, LYPLAL1, LYRM2, LYRM7, MACROH2A1, MAD2L1, MAG, MAGT1, MALSU1, MALT1, MAN1C1, MAP3K13, MAP3K21, MARCHF3,
MASP2, MAX, MBLAC2, MCM10, MCM3, MCM4, MCM8, MCPH1, MCTP1, MDP1, MECR, MED12L, MED13L, MED20, MEF2A, MEGF10, MEI1, MEIG1, MELK, MEOX1, METAP1D, METTL17, METTL23, METTL2B, METTL4,
METTL8, MFAP3, MGAT4A, MGAT5, MGMT, MICU2, MIOS, MITD1, MLKL, MMAB, MMD, MMP1, MMRN1, MNS1, MNX1, MORN1, MOXD1, MPC1, MPLKIP, MPV17, MRLN, MROH8, MRPL13, MRPL32, MRPL41,
MRPL48, MRPS17, MRPS6, MRRF, MRS2, MRTO4, MS4A1, MS4A7, MSH2, MSL3B, MSLN, MSMO1, MSRA, MTBP, MTERF1, MTG1, MTMR9, MTUS1, MUSK, MVK, MYBL1, MYBL2, MYL12BP2, MYLIP, MYO19,
MYO1D, MYO1F, MYO7B, MYSM1, MZB1, MZF1, NAALAD2, NAE1, NAPEPLD, NASP, NBPF3, NBPF8, NCAPD3, NCAPG, NCAPG2, NCBP1, NDC80, NDFIP1, NDUFA9, NDUFAF6, NDUFB3, NEIL3, NEMP1, NETO1, NEXN,
NFATC2, NFIL3, NIBAN3, NIPAL1, NIPSNAP3A, NLGN4Y, NME1, NMI, NMNAT1, NOBOX, NOL10, NOP58, NPM2, NQO1, NQO2, NRARP, NREP, NRIP1, NRN1, NT5C3A, NT5E, NUDT18, NUDT6, NUDT8, NUF2,
NUP107, NUP155, NUP42, NUP85, NXT2, OCLN, OGG1, OGT, ONECUT2, OPN3, ORC4, ORC6, OSGEP, OTOGL, OTP, OTULINL, P2RY1, P3H2, PALD1, PALLD, PALM2AKAP2, PANK3, PAPOLA, PAPOLB, PARM1,
PARPBP, PARVG, PBK, PCBP3, PCDH9, PCDHA6, PCID2, PCLAF, PCNA, PCNT, PDE1C, PDE3B, PDPK1, PDSS1, PEG10, PFKFB4, PGAP1, PGK1, PGM3, PHACTR2, PHB1, PHOSPHO1, PHTF2, PIEZO1, PIGC,
PIGV, PIGW, PIK3C3, PILRB, PINX1, PKDREJ, PLAAT2, PLAC8, PLAG1, PLEKHA7, PLPP6, PLXNC1, PM20D2, PMP22, PMS2, PNPT1, POGLUT1, POLE2, POLE3, POLE4, POLR3F, POLR3G, POLR3H, POMP, POMT1,
POP5, POU4F1, PPAN-P2RY11, PPFIA4, PPIA, PPIL1, PPIP5K2, PPM1L, PPP1R35, PPP2R2C, PPP2R3B, PPWD1, PPY, PRAG1, PRDM13, PRDM5, PRDM8, PRDX4, PRKAG2, PRKAR1B, PRKCE, PRKD3, PRKDC, PRNP, PRPF39,
PRR18, PRSS2, PRTFDC1, PRXL2C, PSAT1, PSMA2, PSMA3, PSMA4, PSMA5, PSME2, PSMG4, PSPH, PTAFR, PTCD2, PTCH1, PTGR2, PTK2, PTPDC1, PTPN13, PTPN2, PTPRCAP, PTRH2, PUS7, PVRIG, PXMP4,
QSOX2, QTGAL, RAB39A, RAB3B, RAB4A, RAB9B, RABGGTB, RAD51AP1, RADX, RALGPS2, RAMP1, RAP2A, RAPGEF2, RASSF1, RASSF8, RAVER2, RBBP4, RBBP7, RBBP8, RBFA, RBL1, RBM47, RBM4B, RBMS1, RBPMS2,
RBX1, RCC1, RCCD1, REC8, RECQL4, RESF1, REX1BD, REXO2, RFC2, RFC3, RFC5, RFLNB, RGS20, RHOBTB2, RHOH, RHOU, RIGI, RIMKLA, RLIG1, RMI1, RNASE6, RNASEH2A, RNASEH2B, RNASEH2C, RNF125,
RNF130, RNF225, RNFT1, ROMO1, RORB, RPA3, RPE, RPGRIP1L, RPP30, RPS4Y1, RPSA2, RTKN2, RTL3, RTL5, RUBCNL, RUNDC3B, RUVBL1, S100PBP, SAMD13, SAMD9, SAMD9L, SAMSN1, SATB1, SCAI, SCART1,
SCCPDH, SCG5, SCIN, SCML1, SCML2, SCNN1D, SCRN3, SCRT1, SCX, SEC11C, SEC61B, SEC61G, SECISBP2, SEH1L, SEL1L3, SELENOI, SELL, SEPTIN3, SEPTIN7, SERPINA2, SERPINB6, SERPINF1, SETD7, SETX, SFPQ,
SFRP2, SFXN2, SFXN5, SGCE, SGK1, SH2D4A, SH3BP5, SH3D19, SH3GLB2, SH3RF3, SHISA3, SHLD1, SIKE1, SIRT5, SKA1, SKIC8, SLAMF6, SLBP, SLC12A6, SLC12A9, SLC16A6, SLC16A7, SLC17A9, SLC19A1, SLC1A4,
SLC23A1, SLC25A10, SLC25A13, SLC25A15, SLC25A17, SLC25A19, SLC25A37, SLC25A4, SLC25A53, SLC26A6, SLC27A3, SLC29A2, SLC2A5, SLC30A6, SLC31A1, SLC33A1, SLC35D4, SLC35E3, SLC35F3, SLC35F5, SLC37A2, SLC46A3, SLC50A1, SLC5A3, SLC7A8,
SLC9A9, SLC9B2, SLC9D1, SMAD1, SMC6, SMCO4, SMIM10, SMIM19, SMPDL3A, SMYD2, SMYD3, SNAP25, SNRNP25, SNRPA1, SNRPB, SNRPD2, SNRPD3, SNRPG, SNX25, SNX9, SOAT2, SORBS2, SP100, SPARC, SPC24,
SPC25, SPCS2, SPCS3, SPDL1, SPON2, SPTSSB, SQLE, SREK1, SRPRB, SRSF1, SRSF10, SRSF2, SRSF3, SRSF6, SRSF7, ST3GAL1, ST8SIA4, STAP2, STARD13, STARD5, STC2, STIM2, STK17A, STK17B, STK38,
STK38L, STK39, STMN1, STXBP1, STYXL1, SUMF1, SUN1, SUSD3, SYDE2, SYPL1, SYTL1, TACSTD2, TAF11, TAF9, TAGAP, TANC1, TANK, TAPBPL, TARBP1, TBC1D12, TBC1D3G, TBC1D9, TBCE, TBX10, TBXT,
TCERG1, TECTA, TEX10, TEX30, TFDP1, TFPI2, TGDS, TGFBR1, TGFBR3L, THADA, THEM4, THEMIS2, THOC1, TIA1, TIAM2, TICRR, TIMD4, TK1, TLE1, TLR1, TLR10, TLR2, TMED2, TMEM132D, TMEM154,
TMEM156, TMEM165, TMEM192, TMEM200A, TMEM243, TMEM266, TMEM65, TMEM80, TMEM97, TMOD2, TMPRSS3, TMSB4Y, TMTC4, TMX3, TNFRSF10A, TNFRSF11A, TNFSF10, TNFSF13B, TNFSF14, TOMM5, TP53INP1, TPBG, TPP2, TRA2A, TRA2B,
TRABD2A, TRAF3IP3, TRAF5, TRAM1, TRAM2, TRAPPC13, TRDMT1, TREM1, TREML2, TRERF1, TRIB2, TRIM25, TRIM36, TRMT10A, TRMT10B, TRMT13, TRMT2B, TRMU, TRPC1, TRPM7, TRRAP, TSC22D1, TSLIG1, TSPOAP1, TTC22,
TTC27, TTC28, TTC34, TTC39C, TTC8, TUBGCP3, TXNRD1, TYROBP, U2AF1, UBA3, UBE2T, UBTD2, UFD1, UGGT2, UGT2B17, UGT8, UNC13B, UNC13C, UNC50, UNC93B1, UPF3A, UQCC2, UQCRQ, UROS, USHBP1,
USP18, USP21, USP28, USP40, USP48, USP9Y, UST, UTP6, UTY, UXT, VANGL1, VCL, VDAC3, VLDLR, VMA21, VMP1, VPS29, VPS50, VRK1, WASHC4, WDFY4, WDHD1, WDR17, WDR4, WDR62,
WDR73, WDR76, WDR90, WEE2, WHRN, WSB1, WWC1, WWC3, WWOX, XAF1, XK, XPA, XRCC2, XRCC3, XYLB, YAE1, YBX3, ZBED2, ZBTB10, ZBTB26, ZBTB8A, ZC2HC1C, ZC3H12B, ZCCHC17, ZDBF2,
ZDHHC16, ZDHHC23, ZDHHC6, ZFY, ZFYVE16, ZMAT1, ZNF101, ZNF107, ZNF117, ZNF326, ZNF367, ZNF382, ZNF391, ZNF395, ZNF407, ZNF429, ZNF511, ZNF518A, ZNF546, ZNF549, ZNF555, ZNF595, ZNF605, ZNF655, ZNF680,
ZNF75A, ZNF780B, ZNF789, ZNF831, ZNF853, ZNF891, ZNG1A, ZNG1B, ZNRF3, ZSWIM6

Down-regulated or lower (917):
A1BG, ABCA12, ABHD4, ABHD5, ABHD8, ABTB1, ABTB2, ACADS, ACAP1, ACAP2, ACOX1, ACSM4, ACSS3, ACTN1, ADA, ADAM23, ADAMTS20, ADCY6, ADCY9, ADGRE1, ADGRL1, ADM2, ADPRM, AEBP2, AFDN,
AFF1, AFF4, AGO2, AGRN, AHDC1, AHNAK, AHR, AHRR, AIG1, AJUBA, AK3, AKAP13, AKIP1, AKR1C2, ALCAM, ALDH1L1, AMIGO1, AMOTL1, AMPD3, ANGPTL6, ANKFN1, ANKRD50, ANO10, ANO3, ANO5,
ANTXR2, AOC1, APOBEC3H, AQP9, ARHGAP6, ARHGAP9, ARHGEF11, ARHGEF12, ARHGEF17, ARHGEF25, ARHGEF28, ARHGEF3, ARMC5, ARMCX2, ARMCX5, ARRB1, ASB2, ASCC3, ASMTL, ASPH, ATF3, ATF5, ATF7, ATN1, ATOSB,
ATP1B1, ATP2B4, ATP2C1, ATP5MC2, AXIN2, B3GNT9, BACE1, BAZ2A, BBC3, BBOX1, BBX, BCAR1, BCAS3, BCL2, BCL3, BCL9, BCL9L, BEND4, BEX2, BEX3, BEX4, BEX5, BIN1, BMF, BMPR2,
BORCS5, BORCS6, BRAF, BRIP1, BRSK1, BTG1, BUB1B-PAK6, C1D, C20orf204, C8orf88, CACNB3, CACNB4, CALCOCO1, CALCRL, CALHM2, CAMSAP3, CAPN2, CARMIL1, CASK, CASKIN1, CASP1, CASTOR2, CAVIN2, CBLN2, CBX7,
CCDC50, CCDC85C, CCDC9, CCL3, CCL3L1, CCN3, CCND1, CCND2, CCNG1, CCNI2, CCR7, CCSER2, CD200, CD226, CD274, CD276, CD33, CD44, CD80, CD82, CD86, CDC37L1, CDC42EP4, CDC42SE1, CDKN1B,
CDPF1, CELSR3, CEP85L, CERS6, CERT1, CES5A, CFLAR, CGB2, CHD3, CHD6, CHDH, CHI3L1, CHIC1, CHRM3, CHRM4, CHRNB1, CHST6, CHST7, CKAP4, CKB, CLIC2, CMTM4, CNBD1, CNRIP1, CNTN1,
CNTN5, CNTNAP4, COL13A1, COL22A1, COL5A1, COL7A1, COPZ1, CORO1B, CPEB4, CPNE8, CREB3L1, CREBBP, CREBL2, CREBRF, CRIM1, CRIP3, CRTAC1, CRY2, CRYBG1, CSAG1, CSNK1G3, CSRNP2, CST3, CTAG1B, CTAG2,
CTC1, CTDSP2, CTIF, CTNND1, CTSO, CYBB, CYFIP1, CYS1, DAAM1, DACT1, DAGLA, DAPK1, DCAF8L1, DCBLD1, DCUN1D1, DCUN1D3, DDO, DDX6, DENND3, DENND6B, DEPP1, DGKI, DHX36, DIP2B, DLG1,
DNAAF9, DNAJB5, DNASE1L1, DNMT3A, DPYD, DSE, DTX4, DUSP16, DUSP2, DUSP4, DUSP5, DYNC1H1, DYNLT3, EDA2R, EDIL3, EDN1, EDNRB, EEF1A2, EHBP1, EIF2AK3, ELAVL2, EMX1, EOMES, EPHA3, EPHB1,
EPS8, ERBB2, ESRRB, ESYT2, ETV3L, EVC, EVC2, EXPH5, EXT2, F12, F13A1, FAAH2, FAM120B, FAM169A, FAM221A, FASN, FAT1, FATE1, FBN1, FBXL4, FBXO32, FBXW4, FBXW7, FCER2, FCGRT,
FCHO2, FCRLA, FDXR, FKBP10, FLRT3, FLVCR2, FMNL3, FNDC3A, FNIP2, FOXA3, FOXO3, FRMPD2, FSCN1, FURIN, FUT4, FYCO1, GAB2, GABRA3, GABRQ, GADD45A, GAGE12F, GAGE2A, GAGE2E, GALM, GAN,
GBP1, GBP2, GBP5, GBP6, GDF11, GFI1, GHR, GLB1, GLDC, GLIS1, GLIS2, GLIS3, GM2A, GNA15, GNS, GOLGB1, GPR132, GPR137B, GPR153, GPR15LG, GPRASP2, GPX7, GRID1, GRK3, GRK5,
GSE1, GSK3B, GTF2A1, GTF2IRD1, GTSF1, H1-10, H2AB1, H2BC3, H2BC4, H3C7, HAAO, HAO2, HAPLN3, HBE1, HDGFL1, HDGFL3, HEBP2, HELZ, HERPUD1, HIC1, HID1, HINT3, HIVEP1, HLA-A, HLA-E,
HMCES, HMCN1, HNF1B, HNF4G, HNRNPLL, HOMER3, HOOK1, HOOK3, HOXB7, HOXC6, HOXC8, HS6ST3, HSF2, HTR1F, HTR2C, HUWE1, IDS, IER5, IGF2R, IGFBP4, IGFLR1, IGSF3, IL1A, IL1R1, IL4I1,
ILDR1, INKA2, INPP4A, INPP4B, INPP5K, INTS6, IPCEF1, IQSEC1, IRAK4, IRX5, ISLR, ITGA1, ITGAL, ITGB1, ITGB8, ITPK1, ITPR2, JMY, JPH4, JUN, JUP, KCNC4, KCND2, KCNH2, KCNIP2,
KCNJ3, KCNK5, KCNMA1, KCNN1, KCNN3, KCTD1, KCTD15, KDM5B, KDM6B, KIF1C, KIF3A, KIF3C, KIFAP3, KLF11, KLF15, KLF9, KLHL15, KLHL24, KLHL6, KLK1, KMT2D, KRABD3, KRT16, KRT8, KRTAP11-1,
KRTAP17-1, LAG3, LAMC1, LAMC2, LAMP5, LARGE1, LARP6, LCE1B, LDAF1, LEPROT, LGALS3BP, LIF, LILRB4, LIN7A, LLGL1, LMBR1L, LMO3, LPIN1, LPL, LRCH1, LRCH2, LRFN1, LRRC1, LRRC41, LRRC49,
LRRC4C, LRRTM4, LTBP3, LTBP4, LUZP4, LY6D, LYN, MAB21L1, MACC1, MAGEA12, MAGEA6, MAGEA9, MAGEA9B, MAGEB6, MAGEC1, MAGEC2, MAGED1, MALRD1, MAN2A2, MANEA, MAP1B, MAP2K4, MAP3K12, MAP3K4, MAP3K5,
MAP9, MAPKBP1, MARCHF5, MARCO, MARCOL, MARVELD1, MBOAT2, MCC, MDGA1, MDM2, MECP2, MED23, MEI4, MEIS2, METRN, METTL16, MGLL, MID1IP1, MINK1, MLLT3, MMP16, MOB1B, MOB3B, MON2, MPRIP,
MROH6, MSL3, MT2A, MTCL2, MUC13, MUC16, MVP, MYCN, MYG1, MYH10, MYH6, MYO1E, MYO3B, MYO5A, MYO9B, MYRF, NAB2, NAPRT, NBEA, NCALD, NCF2, NCKAP1L, NCKAP5, NCOR1, NCOR2,
NEBL, NECTIN1, NECTIN2, NEDD4L, NEURL3, NEUROG3, NFIX, NFKBIZ, NHSL3, NLRC5, NLRP2, NLRP4, NOL4, NOL4L, NPDC1, NPRL3, NR1D2, NR4A2, NT5DC1, NTN1, NTS, OGFRL1, OR2V1, OR51B4, OSTM1,
OTUD1, OXTR, P3H4, PADI2, PAGE5, PAQR7, PARL, PASD1, PATJ, PAX9, PBX3, PBXIP1, PCBP2, PCDH10, PCDH18, PCDHA4, PCDHB16, PCDHB6, PCDHGA5, PCDHGB2, PCGF2, PCNX1, PCTP, PDCD1LG2, PDE1B,
PDGFRB, PDHA2, PDK3, PEX5L, PFDN5, PGF, PHF1, PHIP, PHLPP2, PIGR, PIK3CA, PIK3CB, PIK3IP1, PIK3R3, PIKFYVE, PIM2, PIMREG, PIP5K1B, PITPNC1, PKNOX2, PLA1A, PLA2G6, PLAAT3, PLCL1, PLCXD1,
PLCXD2, PLEC, PLEKHM1, PLEKHM3, PLPP3, PLPPR5, PLS3, PLXNA1, PLXNB1, PLXNB2, PM20D1, PNISR, PNKD, PNRC1, POF1B, POLR2A, POU2AF3, POU2F1, POU2F3, POU3F1, POU6F1, PPARA, PPARD, PPFIBP2, PPM1A,
PPM1D, PPM1H, PPP4R3C, PRDM1, PRKCA, PRKCB, PRKCSH, PRKG1, PRL, PRLR, PRPF40B, PRPSAP2, PRR13, PRRX1, PTEN, PTK7, PTMS, PTPN14, PTPRJ, PTPRS, QPRT, QSOX1, RAB21, RAB36, RAB40B,
RAB9A, RABEP1, RAP2B, RAPGEF5, RASA2, RASGRP1, RASSF3, RASSF4, RASSF6, RBM12B, RBSN, REPS1, REV3L, RFTN1, RFX3, RHOQ, RIC1, RIMBP2, RNASE12, RNF103, RNF11, RNF146, RNF169, RNF19B, RNF38,
RNF43, ROBO2, RPL22L1, RPS26, RRM2B, RTP1, RUNX1, S100A11, S100A6, S1PR1, SAMD8, SAT2, SCD5, SCO2, SDC1, SECISBP2L, SELENON, SELENOW, SEMA3F, SEMA4B, SERINC2, SERPINB10, SERTAD2, SESN1, SESN2,
SFXN3, SGCZ, SGMS1, SGSH, SH3BP2, SHF, SHROOM3, SIK2, SIPA1L3, SIX4, SKAP1, SKIL, SLAMF1, SLC12A7, SLC1A1, SLC2A13, SLC2A2, SLC37A1, SLC38A1, SLC44A5, SLC49A4, SLC6A4, SLC7A7, SLCO1B3, SLCO2B1,
SLCO5A1, SLFN11, SLFN12, SLFN13, SLITRK5, SLITRK6, SMAD3, SMAD5, SMG6, SNAPC3, SNTB1, SNX33, SOCS4, SOCS6, SORL1, SORT1, SOS1, SOWAHA, SOX13, SOX18, SOX4, SPANXA2, SPANXB1, SPANXD, SPANXN4,
SPARCL1, SPATA2, SPATA2L, SPEF2, SPIB, SPINK5, SPINT2, SPIRE1, SPRED2, SPRR2F, SSH1, SSX1, ST3GAL5, ST3GAL6, ST6GALNAC2, STAC3, STAT5A, STEAP2, STING1, STK32B, STX1B, STXBP5, STXBP6, SULF2, SV2A,
SYDE1, SYN1, SYNE1, SYNE3, SYNGR1, SYNJ2, SYNPO, TAX1BP3, TBC1D30, TBX15, TBX22, TDO2, TENM3, TENT5A, TESK1, TESK2, TESPA1, TET3, TEX13D, TFDP2, TGFB1I1, TGIF2LX, THY1, TIE1, TIMP1,
TIPARP, TJP2, TLN2, TMCC1, TMEM114, TMEM119, TMEM120A, TMEM138, TMEM140, TMEM176A, TMEM176B, TMEM178B, TMEM242, TMT1A, TNFAIP2, TNFAIP3, TNFSF12, TNFSF4, TNIK, TNIP3, TNNT3, TNRC6B, TOB1, TOM1L1, TOM1L2,
TP53, TRAF3, TRIM16, TRIM71, TRIM8, TRPV2, TSC22D2, TSC22D3, TSPAN11, TSPAN18, TSPAN33, TSPO, TSPYL1, TTLL7, TULP4, TXLNB, UBALD2, UBD, UBR5, UBXN7, ULK1, ULK2, UNC13D, USH1G, USP12,
USP27X, USP34, USP43, USP9X, UTS2, UTS2B, UTS2R, VAMP5, VANGL2, VASH2, VAT1, VPS37B, VPS54, VRK2, VWA8, WNT11, WNT5B, WWTR1, XPC, XRN1, YPEL5, ZBED6, ZBTB20, ZBTB38, ZBTB4,
ZC3H12D, ZEB2, ZFAND3, ZFP36L1, ZFX, ZFYVE1, ZG16B, ZIM3, ZMAT3, ZNF112, ZNF148, ZNF160, ZNF197, ZNF215, ZNF254, ZNF318, ZNF322, ZNF35, ZNF385A, ZNF432, ZNF460, ZNF516, ZNF518B, ZNF525, ZNF532,
ZNF614, ZNF615, ZNF681, ZNF697, ZNF699, ZNF711, ZNF736, ZNF747, ZNF772, ZNF791, ZNF805, ZNF841, ZNRF1, ZP2, ZSWIM8, ZXDB, ZZEF1

Gene set: GSE135030 3 V 9 FLUDARABINE HUMAN
Study: GSE135030
